Organism: Homo sapiens
Source: Enrichr library LINCS L1000 Chem Pert
Set type: genes differentially expressed after treatment with a drug or compound
Resource: https://clue.io/

Up-regulated or higher (34):
ABCA5, ADAMTS7, AFF1, APC2, AQP1, ATG12, BABAM2, BTF3P11, C1D, CAPN9, CAPNS1, CAPRIN1, CCDC25, CCDC33, CCDC40, CDC14B, CENPN, CEP85, DCAF6, DRD1, E2F4, GCAT, GHRHR, GNAI2, HTR3A,
IRF5, MVB12B, NPEPL1, NUBP2, PGRMC1, PKLR, RPA1, TMEM267, YRDC

Down-regulated or lower (40):
ZRSR2, EIF5A, ZSCAN16, ZP2, RAP2A, ZZEF1, ZNF93, LSM14A, APPBP2, PVR, CLEC7A, ZYX, TBC1D1, BRD3OS, TAF4, ZPBP, POLR1HASP, RELB, TERF2IP, ZNHIT2, ZNHIT3, ZNF839, ZNF84, GGCX, ZNF79,
LINC00115, ANGPT2, ZSCAN12, HNRNPF, ZNHIT6, PMVK, MARS1, KRT5, NHLRC2, ZNF783, KBTBD2, ZNRF4, AMDHD2, BAHCC1, ZNHIT1

Gene set: CPC008 A375 6H-ncgc00242553-01-10.0
